Organism: Homo sapiens
Source: KEA3, L1000FWD kinase drug targets library
Content: genes that change under drugs that target the kinase (L1000)

Genes (415):
LCN2, TUBB2A, CDCP1, DDB2, PPM1B, RGS2, CLGN, TCF4, LAP3, MREG, EGR2, CDKN1C, FPGS, TM4SF4, ATP6V1B2, GLS, MRPS7, HSPG2, HSPA8, IGF1, ATP6V1C1, NID2, NAV3, KDM5D, MTUS1,
BPI, SLC25A36, CSRP1, TARBP1, ECI2, PIK3R1, HEY1, HOPX, QSOX1, CTSS, PABPC4, SH2D1A, AQP4, MYBL1, TACSTD2, ZNF586, FERMT2, CHN1, DTX4, GLCE, MT1M, DHX29, EIF5A, DDX39A, TPD52,
ZC2HC1A, AKAP12, GDPD5, DUSP2, PCK1, PLPP3, ZCCHC14, UBXN7, SLPI, RXYLT1, PNN, PIEZO1, ICAM1, BEX1, UTP18, AIM2, ELANE, H2AZ2, BASP1, HECA, CCL18, S100A12, CXCL13, S100P, PRSS2,
MT1E, HMGB3, PSMD10, LIMS1, GAB2, RBP4, DEPTOR, CEACAM7, THAP10, CLU, S100A8, PHTF2, ATOX1, ANPEP, CTSH, MCL1, RAMP1, AREG, HBB, CHI3L1, RBBP6, ICAM2, OBSL1, CLCA1, RPS4Y1,
CD52, SDC2, GLUD1, GMDS, MRPS12, PKP4, SLC26A3, IGHM, ATP6V1D, IGKV4-1, BTBD3, SPON1, EHD3, GALNT14, TSPAN13, ACTR2, PLK2, NFATC3, NIBAN1, FAM149A, MFHAS1, MKNK2, MICU2, GOLT1B, COBL,
IGKC, GOLGA8A, H2AC25, PNOC, BTG1, LTF, FOLH1, TBC1D9B, TFAP2C, SST, PTPRCAP, ID3, MS4A3, ANK2, BTG2, AQP1, CAMP, RAB13, SLC39A4, DCTD, CDC7, CYFIP2, IFI27, SLCO3A1, ACSL5,
PHLDA1, ADCY3, ITM2A, WSB1, A2M, ANKRD10, ZFP36L2, SRRM2, ADAMTS5, BHLHE40, KCTD12, CCL5, CELSR2, JCHAIN, ATP5MC3, KRT81, TNFRSF21, FUS, DIO2, COL3A1, NBPF10, SH3YL1, TSPAN7, EEF2, ATP6V1A,
RCAN1, MT1H, TRAK1, NEDD9, DCXR, EGLN3, SYNE3, TEX10, TSC22D3, IGFBP5, COL1A1, TKT, DNAJB1, LDOC1, TMSB15A, ADO, MXRA7, HSPE1, NDUFS8, PMP22, TRAC, ADCY7, VLDLR, CHAC1, MXRA5,
HSPA6, NME1, DIPK1A, EPHA4, GPD1L, TMEM158, MBNL1, BSPRY, FCGR2B, HSPD1, DDX10, TFF1, NOTCH2NLA, LRRC59, N4BP2L1, CYFIP1, NFIB, YKT6, STAR, KCNS3, RNASE6, MICAL2, PDLIM3, STIMATE, NR2F2,
PDZD8, STEAP3, WSB2, LY6E, IL33R, UTP14A, XPNPEP1, MUC1, TSPAN8, TLE2, CYB5A, IFI44L, COG2, UFM1, ASAH1, ASS1, ZBED2, CLDN8, CERS6, FEZ2, BRD3, YWHAZ, CDC25B, ZG16, IL17RB,
P4HA2, ANXA4, PDZK1, RET, OGFRL1, KRT8, SLC3A1, MT1F, UCHL1, SCNN1A, NTS, MS4A4A, CARS1, PLA1A, ZDHHC11, UNC13B, DAAM1, FUT4, IFI30, DSG1, KRT1, KAZN, PGK1, IGL, MTRR,
FKBP1A, H2AC8, ALG8, WFDC2, CAV1, ATP2B1, KCTD3, RHOC, CXCL1, LGR4, OLFM4, GSR, SLC27A3, FAM162A, INSR, SYT11, BDH1, ELOVL5, TPD52L1, FMOD, CCNB1, ITPR1, COQ2, VASP, ACP5,
NPY1R, NDNF, MAP7, OLFML2A, PRRC2C, CTBP2, ALOX5AP, IL32, ACSL3, AZU1, KRT18, TRD, PER3, PLS1, ISG15, XIST, PCSK6, CYP1B1, CST4, SGCE, ALDH1A2, SELP, PECAM1, TIPARP, SPARCL1,
POSTN, KRT14, CD27, AKAP1, PLA2G15, RAD23B, LITAF, SUSD6, LGALS3BP, AMIGO2, CEBPD, DDX3Y, CD24, DPY19L2P2, GNAS, GLA, ETS2, TCL1A, CXCL10, NARF, IMPACT, GULP1, ACOT9, HSD17B2, SAT1,
AUTS2, HSPH1, MMP9, TARS1, AGT, TGFBR2, DEFA4, MMP12, TCN1, HOMER1, CHI3L2, TGFA, PCP4, UBE2E3, CADM1, WASF1, CLC, HPRT1, FAM107A, MT1HL1, CST1, CD200, RPL37A, CTTN, PRPF4,
ELF3, LIN28A, CCL21, PLA2G2A, TXNIP, EFEMP1, RGS4, GRWD1, DIAPH2, RUBCNL, MSX1, CCP110, PCOLCE2, S100A9, NEBL, RPS27L, FOXO3, CNN3, C1QA, IGHD, NTRK2, CD93, PKIA, CEACAM6, CEACAM8,
EPCAM, SEMA4C, TNFSF10, PSAT1, RPS6KA3, TMEM100, PAWR, PXMP2, CTDSP2, KDM5B, NEFH, MYO5C, DLK1, IL13RA2, CTSK

Set: NTRK1 CPC014 SKB 24H:BRD-K28178212-003-01-5:10
